Set: Dge Hemophilia Hfix9-R29X Asos GSE99619 3
Species: Mus musculus
Database: Enrichr library RNAseq Automatic GEO Signatures Mouse
Study: GSE99619
Set type: genes differentially expressed between conditions of a GEO RNA-seq study

Up-regulated or higher (250):
2200002D01Rik, 2510002D24Rik, 4930529C04Rik, Acad12, Actn4, Actr10, Adam22, Adcy6, Adgrb3, Adora1, Aim2, Akap5, Akap8l, Anapc7, Ank3, Ankrd44, Anp32a, Ap1s3, Aph1a, Apoa5, Apoc2, Appl1, Asrgl1, Atf7ip, Aup1,
AW822252, Bfar, Bhlhe41, Brd2, Brpf1, C130074G19Rik, Calb1, Cald1, Cand2, Capn6, Carm1, Cask, Ccdc137, Ccdc34, Ccdc50-ps, Cdc73, Cdk5rap3, Cfl2, Chdh, Cisd3, Coa7, Cryzl1, Cspg5, Ctcfl, Cygb,
Cyp2u1, Ddb1, Ddx21, Ddx23, Dhrsx, Dock10, Dpysl2, Ebf1, Egfl7, Egln2, Eif4e3, Elf2, Elp6, Emsy, Eng, Erf, Etnppl, Eva1c, Exoc8, Fam32a, Ferry3, Fhl3, Fkbp3, Fndc5, Frrs1l,
Ftcd, Fuz, Galntl6, Gatb, Gbp3, Gfod2, GM10040, Gm12792, Gm13323, Gm14414, Gm14667, Gm14735, Gm19087, Gm19202, Gm29013, Gm6092, Gm7389, Gm9776, Gmip, Gsta2, Gtf2h5, H2-Q4, Hip1r, Hltf, Hpx,
Ifi44, Ifit1, Ifngr2, Il11, Irf7, Isg15, Itm2c, Kif3a, Kng1, Lrp4, Lrrc14b, Lrrc17, Lrrc8a, Map4k4, Mark2, Mcc, Mcmdc2, Mdga2, Mdm4-ps, Mettl1, Mrgprc2-ps, Mrpl45, Mtif3, Mto1, Mvp,
Mxd3, Mxd4, Naa35, Nans, Nbea, Ndrg1, Nfyb, Nlrp12, Nmt1, Nop58, Nopchap1, Npffr1, Odad1, Ogfrl1, Osgin1, Otud7b, Oxsm, Pam, Pdxk, Pecam1, Pex11g, Phkg1, Pkib, Pkn3, Plau,
Pole3, Rpa2, Polr1g, Ppm1h, Ppp1r16b, Prdm2, Prodh2, Prpf40a, Prr11, Prune2, Psd, Ptms, Rabgap1, Rbm39, Rit1, Rnd1, Rnf10, Rorb, RP23-234F23.1, RP23-281F13.1, RP23-296K6.1, Rpl18, Rpl37rt, Rpl7l1, Rps14,
Rps19, Rsad2, Rtp4, Runx2, Safb, Samtor, Serpina7, Sf3b2, Shank1, Slc25a47, Slc39a1, Slc39a2, Slc6a1, Slitrk2, Slx1b, Smarca4, Smco1, Snhg11, Snw1, Snx21, Soat2, Sparc, Spout1, Spr-ps1, Spry2,
Srp72, Ssh2, Stox2, Sub1, Supt5, Swt1, Syt11, Tacc1, Tbc1d17, Tbca, Tbx18, Tchp, Tcof1, Thumpd3, Timm22, Tlcd1, Tmed5, Tmem186, Tmem87a, Tnfrsf10b, Trappc5, Trim12c, Trim2, Tstd1, Ttc3,
Ttyh1, Tuba8, Tulp1, Ube2l6, Ube2m, Upf1, Upf2, Urm1, Usp20, Vdac3-ps1, Veph1, Wtap, Yars1, Ybey, Zc3h18, Zfas1, Zfp125, Zfp260, Zfp457, Zfp574, Zfp646, Zfp991, Zmynd19, Znrf3, Zrsr2

Down-regulated or lower (250):
Gstt3, Cyp2c29, Acss2, Crp, Anapc1, Tent4b, Slc25a3, Rbm14, Apoh, Aass, Elovl5, Rcbtb1, Dhtkd1, Igsf5, Calu, Epb41l2, Serpina1b, Pck1, Tpp1, Slc16a10, Iah1, Cyp2c50, Pid1, Fga, Upp2,
Serpina1d, Ptprk, Serinc3, Lcmt1, Slc33a1, Aldh3a2, Sdhd, Gys2, Maob, Rnf130, Lipc, Tmem106b, Tmtc2, Itih1, Wipi1, Nadk, Aqp9, GM43738, Ndufb3, Acot1, Abcc2, Gbe1, Rhot1, Ndufa9, Cyp39a1,
Pzp2, Cert1, Cxcl12, Serinc5, St3gal5, Plcb1, Rps17, Dnajb11, Gsdme, Sepsecs, Gm29216, Idh3a, Rnf115, Fbxl3, Fbp1, Hibadh, Wwtr1, Ddx3x, Ces1d, Pygl, Smc5, Sar1b, Cyp2c23, Gid4, Arih1,
Idi1, Pbrm1, Shmt1, Gphn, Cyp2c54, Peli2, Scd1, Exoc4, Abcb11, Serpina1c, Itih2, Rmnd5a, Dpyd, Atosa, Fgl1, Nat8f1, St6gal1, Rdh16, Arhgap42, Cd164, Msmo1, Hs3st3b1, Cadps2, Plce1, Homer2,
Ldlrad3, Pglyrp2, Ppp1r15b, Cbx1, Klf15, Syde2, Gm17131, Myo6, Cxxc5, Trappc12, Hsd11b1, Fgf1, Rad9b, Amy1, Oat, Glul, Msra, Gm8797, Dhrs7l, Cyp2c68, Itprid2, Apbb2, Atp5mj, Dpp4, Pah,
Paics, Atp5mg, Got1, Tram1, Nrn1, Cpq, Pigg, Aldh8a1, Aldh1a1, Sult1b1, Slc16a2, Timm23, Qdpr, Alb, Man1a, F5, Lamp2, Zfand4, Nme3, Shprh, Ehmt1, Rnase4, Gas2, Etfa, Slc1a2,
Galnt2, Hgd, Fggy, Fgb, Apon, Sft2d2, Isoc1, Zfyve16, Pon1, Fasn, BC052040, Ugt2b34, Ramac, Immp1l, Cyp2c37, Slc10a5, Ugt1a7c, Cyp4f14, Ido2, Agmo, Ces2g, Fbxl17, Atp5mc3, Akap11, Upf3b,
LTO1, Sdc2, F2, Ptdss1, Slc25a5, Csad, Ndufa6, Larp1b, Lpcat1, Thrb, Gc, Cdc50a, Slc10a1, Serpina1a, Lifr, Mat2a, Ghr, Ar, Clptm1, Gnmt, Nemp1, Pcsk6, Epas1, H2-K1, Fgg,
Mcfd2, Spred1, Aadac, Rbpms2, Bltp3b, Dpys, Frrs1, Fads1, Trp53inp2, Cyp51, Hadh, Epb41l4b, Wfdc21, Ppm1l, Mcts1, Enox2, Tmem59, Cul4b, Atad1, Per3, Rdh11, Met, Smg6, Cyb5b, Ostm1,
Rc3h1, Nr1d2, Slc17a3, Slc17a4, Lpin1, Luc7l2, Chp1, Hsd3b2, D3Ertd751e, Tat, Bche, Hsd17b13, Efhd2, Acaca, Sclt1, Hamp, Cmtm4, Cpeb4, Clptm1l, Pcbp1, Ubl3, N4bp2l1, Rida, Sgms1, Hectd2
